# CPC006 HCT116 6H-bjm-ctd2-9-10.0

Organism: Homo sapiens
Source: Enrichr library LINCS L1000 Chem Pert
Set type: genes differentially expressed after treatment with a drug or compound
Resource: https://clue.io/

Up-regulated or higher (196):
AAGAB, AAMDC, AASS, ACAA2, ADCY2, ADCY9, ADH5, ADRA1A, AKAP13, ALDH7A1, ALPK1, ANP32A, AP2S1, APEH, APOE, ARID5A, ARID5B, ARL4A, ARPC2, ASB4, ASIC2, ASMTL, ASRGL1, ASXL2, ATG9A,
ATP2B1, ATP2B3, AURKA, AZGP1P1, BAP1, BAZ2A, BHLHE40, BLVRB, BTBD3, C2CD5, C2orf68, C2orf72, C5, CACNA1D, CALM1, CALU, CAP1, CAPZA2, CASP5, CAT, CBLL1, CCDC81, CCHCR1, CCL18, CCL25,
CCN2, CCT2, CD4, CD8B, CDC40, CDHR1, CDK17, CEP164, CEP83, CERS4, CHD9, CHEK1, CLCN4, CLCNKB, CLDN7, CNOT8, COCH, COL11A1, COLGALT2, CPS1, CREB1, CREB3L1, CREM, CROCC, CRTC1,
CWC25, CYP2R1, DBH, DBT, DCAF10, DDB2, DDIT4, DDX28, DDX31, DECR1, DGCR6L, DKK3, DNAH9, DNAI2, DNAJB4, DOCK5, DR1, DTNA, DYNC2LI1, EFR3B, EHD3, EI24, ELAVL2, ENC1, EPS8,
ERLIN1, FADS1, FAM163A, FAM234B, FBXL12, FOXC2, FOXI1, FRMPD1, GAPDH, GBE1, GJB3, GLUD2, GPR22, GRID2, GZMA, HACL2, HAVCR1, HAX1, HEBP1, HEMK1, HEY1, HFE, HLF, HLTF, HSD17B11,
IKBKB, IL16, IL21R, IL6ST, INF2, INHBE, ITGB3, ITGB3BP, JUN, KCNF1, KCNJ12, KIF5B, KIF5C, KLC2, KRT5, LOX, LSM14A, LTBP4, MAIP1, MAP2K2, MAP2K5, MEIS3P1, MIR9-1HG, MNAT1, MOCS2,
MPIG6B, MTMR7, NBR1, NCR3, NPBWR2, NR1H2, NR2F6, OAT, OXSR1, P4HTM, PAX8, PKP3, PMP22, PMPCA, PNLIPRP2, POLE2, POU3F2, PPIL2, PPP2R5D, PRKAG2, RARB, REX1BD, RTCB, SLC27A3, SMARCA4,
STX1A, STXBP1, STXBP2, SYK, SYNGR3, TAF4, TANC2, TBC1D1, TCERG1, TM9SF3, TOPBP1, UBE2C, UBQLN2, URI1, VWA7, WASHC3, ZNF443, ZWILCH, ZWINT, ZXDB, ZXDC

Down-regulated or lower (48):
ABCA2, ACOT7, ADRB3, AGPAT1, AMOT, ASB1, ATP8B2, BMAL1, C6orf62, CDK4, CEACAM5, CHIC2, DAXX, DDX27, DYNC2LI1, EGFR, EML3, EVA1B, FLJ11292, GJB5, GP2, GPR31, GZMK, H2AZ2, H2BC8,
HROB, IFRD2, IKBKB, IMPG1, IPO7, KIF22, KLHL21, KYAT3, LHX1, MPC1, MYL9, OXCT1, PDHX, SEC63, SKIC2, STAT5B, TIMM17B, YRDC, ZMYND11, ZNF821, ZNF83, ZNF862, ZNF91
